Organism: Mus musculus (genes given as human orthologs)
Source: Harmonizome dataset GEO Signatures of Differentially Expressed Genes for Gene Perturbations
Set type: gene perturbation
Association: gene-gene associations by differential expression of gene A following perturbation of gene B
Measurement: gene expression by microarray

Increased expression (256):
PES1, YIPF4, MOB2, ZG16, TM7SF3, DPP7, SPICE1, NIP7, SPPL2B, SMG5, PDK1, ERLIN1, VAV2, TYSND1, ANKRD28, LRRFIP1, STC2, RPS4Y1, PHB2, SINHCAF, CTBP1, NOP56, CTRB2, PLEKHA7, LGI4,
JAG2, CD7, TBL3, ARHGDIG, OR2H1, EIF2S1, NUP85, PTGES3, GTF2E2, MAF, CLPP, CCND1, PFDN2, KLK6, SPAG7, RANBP1, GUSB, PRODH2, RALB, BZW2, MRPS26, ARPC4, GLDC, NONO, RGS16,
PTDSS1, ABCE1, TOM1L1, NCKAP1L, PIP5K1C, TMEM97, REG1B, EIF4EBP1, CDK5R2, HP1BP3, EXTL3, RASGRP1, SLC19A1, RAB11FIP5, RASA3, MXI1, PTCD3, AMY2A, SLC37A4, EIF3J, TGFB1, EMP2, REG3G, RAN, TIMM8A,
LAS1L, CRMP1, DHRS7, UBE2E1, SP1, IRS1, TOPBP1, TIMCC, SURF2, CCNT1, MTX1, UTP4, MRPL49, NR6A1, TFF2, GGNBP2, TIMM23, GRK6, RPS23, ST6GALNAC4, PNLIPRP1, CD6, SCD, WNT10B, EMB,
TCIRG1, KCNJ6, SSTR2, UPK3B, TFB2M, AP1AR, SULT1C3, BRAP, CELA2A, APLNR, SYCN, LARS1, KITLG, PAK1IP1, CYP8B1, TAF9, SMOC1, RORC, UGT2B28, SET, RRP1B, CEL, LSM7, MGLL, KRT17,
REG1A, CHFR, WDR55, AK2, SIX6, CSTF2, IL12A, MAP7, CXCL2, GOT2, FGFR4, CCL13, ZNF778, TFF1, CDH3, PPAN, CSDE1, NDFIP1, RAB1A, CAMK2D, MXD1, SLC7A5, PPP2R1A, TMEM160, AK4,
CDCA7, GPI, GADD45B, HP, ISYNA1, SIPA1, SLC29A2, IMP3, C5AR1, BCAP29, ITIH1, SUPV3L1, BLOC1S1, FGF2, LALBA, FKBP5, ADIPOQ, ZNF207, CLPS, NSMCE1, CEBPB, ERH, LANCL1, SNX5, ZNF518B,
NAALAD2, CSRP1, STRAP, PRMT1, PSAT1, NCAN, NHP2, ZNF326, AADAC, RYR1, PTGDS, TSPAN4, PAFAH1B2, AREG, SETD6, PLA2G2C, IGDCC3, GARS1, TIMM44, TKT, WDHD1, EMC10, SLC16A1, L1CAM, SNTB1,
EIF1AX, HES6, JPT1, PRSS2, GMIP, SNU13, INCENP, NOP16, IFI30, CAT, LHX6, RNASE1, PRSS1, CD300C, FZD9, ABCB1, PSMG2, SLC6A15, ZFP36, MYF6, ELOVL6, MIOX, FASN, DMBT1, IFRD2,
PTGER4, WWC1, GPR37, MSH2, TFDP1, CREG1, FGF8, SULT4A1, MFAP4, MAT2A, SACK1F, UBAP2, GGCX, CH25H, PLAC8, CINP, NUP54, FOXM1, THOP1, PHTF2, SLC27A1, RRS1, DMRT1, COLGALT1, FOXC1,
MECR, POLR1B, HSD3B7, ADSL, MC3R, TSPAN3

Decreased expression (223):
AANAT, ABCD4, ADAM2, ADORA1, AHI1, AKIRIN1, ANKIB1, ANXA5, ANXA6, AOX1, ARFGAP3, ARHGEF5, ARL3, ARMCX2, ARSA, ATP1B1, ATP6V0B, ATP6V1D, BARX1, BCL2, BIRC3, BIRC5, BNC1, BPGM, BTF3L4,
BTRC, BUB1, CA14, CACNA1H, CACNB3, CAPN1, CBFB, CCDC28B, CCL4, CCNI, CD44, CD80, CDH9, CDKN2B, CDKN2C, CHRNA1, CKS2, CMC2, COL7A1, COLQ, COPZ2, CPD, CRELD2, CYP17A1, DAP,
DCAF12, DCAF13, DDIT3, DDR1, DENND4C, DMPK, DMTF1, DNAJB11, DNAJB2, EIF2B2, EIF4ENIF1, ELOF1, EMCN, ENO2, EOGT, ETV1, F13B, F2RL1, F7, FAM151A, FBXW7, FCGRT, FHDC1, FMN1, GABARAP,
GAD1, GALE, GBF1, GDI1, GLI3, GNPDA1, GOLGA4, GPD2, GRB10, GTPBP2, H1-10, H1-6, HACL2, HBEGF, HBZ, HDAC6, HDLBP, HES2, HIGD2A, HIPK3, HMGCL, HNRNPH3, HOXA5, HS2ST1, HSD17B11,
HSPA5, HTATIP2, IFNA4, IFT20, IFT88, IL1R1, IL6R, INPP5J, IRF4, ISG20, ISL1, JMJD8, KCNJ9, KCNMA1, KDELR3, KDM5B, LBP, LDLR, LIAS, LMO4, LYL1, MANF, MAP3K11, MATR3, MBTD1,
MDFI, MED1, MED23, MOS, MTHFR, MTR, MTSS2, MXD4, NFATC2, NHSL3, NIT1, NR2F2, NSMF, OR10J5, OSBPL11, OSTF1, P2RX4, PAPSS2, PARD6A, PARP2, PARP8, PAX4, PBX2, PCNP, PCSK1,
PDGFA, PDIA4, PDX1, PER2, PGRMC1, PIGR, PKIG, POLR2I, POU5F1, PPARD, PPM1B, PPP1R1A, PPP2R5A, PREPL, PROM1, PTPRN, RAB24, RANBP9, RASD1, RBM39, RECQL, RHOC, RHOH, RLBP1, RNF11,
RNF181, RPS27L, RSPO2, S100G, SASH1, SCGB1A1, SERPINA6, SERPINH1, SHOC2, SKIC2, SLC22A12, SLC22A17, SLC22A23, SLC4A2, SMOC2, SPP1, STAM2, STX18, STX5, STXBP3, TACR2, TBC1D23, TBCE, TCP11, TGFB3,
TH, TIMP1, TMEM38B, TMPRSS2, TNNT1, TNS2, TP53INP2, TSPYL4, TTL, UBA5, UBXN4, UFC1, UPF2, VAMP3, VPS26C, WDR6, WSB2, XBP1, YIPF5, ZBTB2, ZBTB46, ZNF444, ZP3

Gene set: MYC_Activation - 4 hours_GDS2025_724_mouse_Pancreatic islet beta cells
Study: GDS2025
Link: http://www.ncbi.nlm.nih.gov/geo/query/acc.cgi?acc=GDS2025
